Set: CPC012 MCF7 6H-BRD-A41250203-10.0
Species: Homo sapiens
Database: Enrichr library LINCS L1000 Chem Pert
Set type: genes differentially expressed after treatment with a drug or compound
Resource: https://clue.io/

Up-regulated or higher (64):
ABHD2, ADAMTS2, ADCYAP1, ADH5, AMDHD2, ANK2, AP2S1, APOA1, APOE, ARMC9, ASRGL1, ATP6V0A2, BSPRY, C5, CAP1, CCL19, CCND2, CCR9, CDHR1, CEP104, CFH, CLN3, DBH, DCTN5, DMAC2,
EI24, EPS8, ERLIN1, ESR1, FBXL12, FOXC2, GRID2, HNF4G, HSPH1, IFI44L, IMPG1, KCNF1, MBNL1, MELK, MTHFD2, MYLK, NPBWR2, NPR1, NREP, ODR4, P4HA2, PMP22, PRC1, PRR5, PTK2B,
RAD50, SH3BP5, SNHG20, SYNGR3, TAF1A, TAFAZZIN, TGM2, TMEM131L, TRIM13, UBE2C, UBQLN2, WASHC4, ZNF10, ZNF586

Down-regulated or lower (32):
- ADAMTS7 (ADAM metallopeptidase with thrombospondin type 1 motif 7)
- ALDOC (aldolase, fructose-bisphosphate C)
- APOC1 (apolipoprotein C1)
- ASGR1 (asialoglycoprotein receptor 1)
- ATP2A3 (ATPase sarcoplasmic/endoplasmic reticulum Ca2+ transporting 3)
- BBS10 (Bardet-Biedl syndrome 10)
- BCL6 (BCL6 transcription repressor)
- CA14 (carbonic anhydrase 14)
- CALU (calumenin)
- CCDC33 (coiled-coil domain containing 33)
- CD207 (CD207 molecule)
- CD3G (CD3 gamma subunit of T-cell receptor complex)
- CD4 (CD4 molecule)
- CDK9 (cyclin dependent kinase 9)
- COPB2 (coat protein complex I subunit beta 2)
- CTNNA1 (catenin alpha 1)
- CTSD (cathepsin D)
- DCAF11 (DDB1 and CUL4 associated factor 11)
- DCP1A (decapping mRNA 1A)
- DNAH6 (dynein axonemal heavy chain 6)
- DSP (desmoplakin)
- DYRK1B (dual specificity tyrosine phosphorylation regulated kinase 1B)
- ELK4 (ETS transcription factor ELK4)
- GNPAT (glyceronephosphate O-acyltransferase)
- GPD2 (glycerol-3-phosphate dehydrogenase 2)
- GPR161 (G protein-coupled receptor 161)
- KCND2 (potassium voltage-gated channel subfamily D member 2)
- RAC2 (Rac family small GTPase 2)
- SPAG7 (sperm associated antigen 7)
- TMEM97 (transmembrane protein 97)
- TRAPPC6A (trafficking protein particle complex subunit 6A)
- TUBB6 (tubulin beta 6 class V)
